Organism: Homo sapiens
Source: Enrichr library Proteomics Drug Atlas 2023
Set type: proteins whose abundance changes after treatment with a compound
Resource: https://www.nature.com/articles/s41587-022-01539-0

Up-regulated or higher (146):
ABHD4, ADAT2, ADGRA3, ALG10B, ALS2CL, AMPD1, ANTKMT, AP5M1, ASIC1, ATMIN, ATN1, BORA, BPTF, CAMKK2, CASTOR2, CCDC112, CCDC170, CCSER2, CDC25B, CDPF1, CEP55, CHMP7, CUTA, DAAM1, DCLRE1A,
DMTF1, EEF2KMT, EEPD1, ENDOV, EPB41L1, ERC2, FAAP100, FAM171A2, FAM20C, FAM89A, FBXO31, FBXO46, FBXO9, FZD2, G2E3, GINS4, GPANK1, GRK5, HERPUD1, HGFAC, HMGCR, HOXA7, HOXB7, HOXB8, IFFO1,
IRF2, JOSD1, KLHDC2, KLHL42, KLHL8, LAMA1, LMTK2, LRP11, LTN1, MARCHF6, MARVELD3, MAST2, MCFD2, MEX3C, MINDY4, MKNK2, MSANTD2, MSL3, MYL9, MYNN, NAA40, NDEL1, NEIL3, NES, NFE2L3,
NFYB, NOP16, OAF, OTUD5, PCMTD2, PDE5A, PDE8A, PDGFRL, PDK3, PGBD1, PHLPP2, PI4K2B, PIAS3, PIP5K1A, PLEKHJ1, PLIN2, POLE3, PRMT6, PRR14L, RAC3, RADX, RASSF2, RBPJL, REST, RFWD3,
RFX3, RHOBTB3, RNF149, RNF166, RPGRIP1L, RTEL1, RTL6, SCARA3, SEMA6B, SENP5, SENP6, SGSH, SKI, SLC1A3, SLC6A9, SNX10, SOX4, SREBF2, SS18, STX10, TCF7, TCIRG1, TFPT, TMEM177, TMEM184A,
TMEM51, TMPO, TMUB2, TOR2A, TPCN1, TSC22D2, TTC39B, TTC7B, UPP1, VWA1, WEE1, ZBED5, ZBTB14, ZIC5, ZNF184, ZNF280B, ZNF460, ZNF775, ZNF777, ZSCAN5A, ZWINT

Down-regulated or lower (147):
HMGN4, TMEM134, PPP1R14B, SLC2A1, SESN2, IRF5, CLCN3, SLC3A2, E2F7, DPYSL4, KCTD1, TFPI, TNFAIP1, TSPAN6, SDHAF4, IFT70B, OPHN1, ADIRF, TMEM263, RGL3, AZGP1, LAMC2, HBA1, S100A2, UBTD2,
RUNX1, FAM117A, WDR13, RNF34, CEP290, BBS7, FKBP1A, S100A11, UBE2F, GNG5, GTF3C6, VAPA, DNAH1, PLEKHG5, PLAUR, MT1X, ZFP36L1, LYST, HYKK, ZNF76, GDF15, CPLANE1, VWA5B2, MNT, ELAC1,
PSEN2, IMMT, ZNF814, OGG1, SERPINE1, TDG, CCDC66, HDAC5, LGALS1, ING4, PUM1, VPS37C, TM7SF2, FAT3, PPTC7, TTC17, PSIP1, BDH2, AREG, MCRIP1, NOL3, HOXB9, TBC1D13, ERCC6L2, NCBP2AS2,
B3GNT3, SYNPO, ELOF1, TOM1L2, IGSF8, GMIP, MICB, SBSN, TNIP2, PRPF40B, RPP21, JUND, VHL, TSNARE1, TCOF1, UNC93B1, KMT2B, NOMO1, SASH1, ARRDC1, SIRT3, TNFRSF10D, SHANK3, KDM5B, TNFRSF10B,
ACTBL2, CNNM1, CYB5R2, WASHC3, TCP11L2, DAPK1, MYH15, MTHFR, FBXL8, ARHGEF10L, NHSL1, PDE4DIP, ADCY6, CRLF1, VWDE, TM7SF3, SPRTN, TMEM179B, TK2, ANKRD46, CLASP2, NR1D2, CDK18, ABCC5, MTRF1,
LRP10, NTSR1, SLC25A46, ZBTB45, SVIP, PTPRB, DKK1, BSDC1, MANEA, S100A6, HSPA2, TMSB10, UROS, PIP, CSNK1A1L, TIMP3, COL7A1, VMA22, STARD3NL, TLE1, NR3C1, TIGD2

Gene list: BMS 303141
